Gene list: Genes Down-Regulated By 0.32 Mg/Kg PDE10A Inhibitor In Striatum Of HdhQ175 Mice GSE89505
Species: Homo sapiens
Database: Enrichr library HDSigDB Human 2021
Study: GSE89505
Set type: gene signatures collected for Huntington's disease research
Resource: https://www.hdinhd.org/

Genes (58):
TMEM184A, PMIS2, MAT1A, DSG1, SLC10A1, HOXC13, PRDM14, HAND1, TTC39DP, CYP2D6, XKR9, ZFP57, STKLD1, TMEM139, NTS, HSD3B2, FRK, SAMD13, MAP3K7CL, OR2Y1, NPSR1, TRAV30, ICOS, TRAV34, CYP2D7,
HOXA1, PHF11, CLRN3, KLRB1, DMTF1, ECI2, PDILT, RASEF, RNF17, ACSBG2, HNF1A, ACTRT3, SLC5A4, BCL2L15, CD300LF, SLC30A8, SLC22A2, TRPM1, RAD51AP2, LRRC69, NPY2R, HTR4, HSD3B1, HMMR, TMCO5A,
BTNL2, SPP2, CD300LD, TOPORSLP, RNF183, FBXO39, SCN4A, TSHB
